# Ouabain (Octahydrate)_MIA PaCa-2

Organism: Homo sapiens
Source: Harmonizome dataset Tahoe Therapeutics Tahoe 100M Perturbation Atlas
Set type: drug perturbation
Association: gene-drug perturbation associations by differential expression of gene following drug perturbation
Measurement: gene expression by RNA-seq

Ouabain (Octahydrate) perturbation in MIA PaCa-2 cell line (Tahoe Therapeutics)

Increased expression (100):
CXCL8 TXNRD1 ERRFI1 TM4SF1 EREG CAPRIN2 SPAG9 MKI67 TOP2A TRIP12 CENPF BIRC3 JMJD1C APP FNIP1 TSC22D2 SLC38A2 KPNA4 ANLN GLS2 ECT2 SMURF2 ATP13A3 CCNL1 UAP1
ITGB1 HNRNPA2B1 CKAP5 BIRC2 SFPQ ARRDC3 CNOT1 SMC4 NPM1 UBR4 RTN4 PPP2R2A ZEB1 MCTP1 NUP58 PLK2 CHD1 HSP90AB1 ETNK1 USP9X HIVEP1 ANXA1 PUM2 CLTC JUN
PABPC1 MCL1 TPX2 TOP1 CRY1 WDR43 IPO7 EZR BRD2 DDX5 NUP153 ADAM9 DIAPH3 HSPA5 SLC4A7 PSMD14 PSME4 LRPPRC AHCTF1 TFRC IGF2BP3 HSP90AA1 NAV2 ARL6IP1 USP34
NCKAP1 DYNC1H1 RBM39 GPRC5A ARL5B NUP98 KIF14 ZC3H11A SMG1 HIF1A EEF1A1 HSPA8 UBR5 SQSTM1 ASPM CAMTA1 GAN PHLDA1 CENPE ZFAND3 TRA2B SON ECPAS WAC MEMO1

Decreased expression (100):
GAPDH VIM TMSB10 MT2A PSD3 IMMP2L FTL TP63 RPS8 PTMA RPL35A SEMA3A RPS6 RPS19 RPL23 TPT1 RPL12 RPLP1 RASSF8 ZMYND8 GBE1 RPL36 CADM2 RPL37A RPL26
MT1E RPLP2 RPS12 RPL31 TMSB4X HLA-B RPS29 RPS3 RPL19 RPS23 RACK1 S100A9 ZDHHC14 HMGA1 RAD51B SCD RERE LOXL2 MT1X RPL28 RPS27A RPS14 HSP90B1 RPL37 RPL11
RPS24 IFI6 EXOC4 TSC22D1 RPL34 AGAP1 RPS10 RPS16 IL1RAPL1 DLG1 RPL36A SMYD3 RPL35 MYOF NPAS2 LOC112694756 EHBP1 RNF213 RPL8 RPS27 RPS25 RPS21 TNS3 RPL38 EFNA5
PDE10A RPS13 PRELID2 HIVEP3 RPL18 TANC2 S100A10 MBD5 DST P4HB RPLP0 RPS15 RPL17-C18orf32 RPL27 NDRG1 CFAP299 RUNX1 WSB1 SP100 IFITM1 S100A6 FTH1 GNPDA1 RPS20 RPS5
